# LJP007 PC3 24H-dinaciclib-0.37

Organism: Homo sapiens
Source: Enrichr library LINCS L1000 Chem Pert
Set type: genes differentially expressed after treatment with a drug or compound
Resource: https://clue.io/

Up-regulated or higher (101):
AAMDC, ADD3, ADH1B, AHR, ALDH5A1, AOX1, AQP1, ATF3, BBLN, BLNK, CADM1, CALD1, CCN1, CCN2, CD4, CETN2, CFB, CFI, CITED2, CLU, COBLL1, COL11A1, COL3A1, CPB1, CRIM1,
CRISP3, CSTA, CXCL2, CXCL8, DHRS2, DNAJC6, DST, DUSP1, EGR1, ENOSF1, ENPP1, ESR1, FBLN1, FBN1, FGFR3, FHL1, FOS, FOSB, GBP1, GLIPR1, GPM6A, GPNMB, H1-2, HBB, HBD,
ID4, IFITM1, IGFBP3, IL1R1, IL6ST, KLF9, LAMP3, LAPTM4B, LCN2, LTBP1, LYPLA1, MAMLD1, MAN1A1, MAOA, MDFIC, MEIS1, MT1E, MT1F, MXI1, NHERF1, NLRP2, NR4A2, NTS, OLFM4, ORM1,
PLBD1, PRKAR2B, PTGS1, RAB11FIP1, REEP5, RETREG1, RHOB, SCARB2, SELENOP, SERPINA3, SLC39A8, SSBP2, STC1, SYBU, TBC1D9, TCF4, TCTN1, TF, TFPI, TMEM14B, TMEM47, TMT1A, TNFSF10, VAMP8, VTCN1,
ZNF331

Down-regulated or lower (85):
NFIB, SLC5A3, NUP62, TUBA4A, ADO, EIF5, TRAPPC3, AOC1, FOSL1, RDH11, TM4SF1, HSPH1, RAE1, CEACAM5, TXLNA, KIF20A, BASP1, YBX3, MYBPC1, ITPKB, ATP1B1, ARMCX6, USP7, PNP, FABP4,
SMTN, SLCO4A1, KRT6B, FOXJ3, DUSP4, NES, SERPINB5, MED6, USP22, TSPYL5, ASS1, DNAJB1, CX3CR1, ADORA2B, MKNK2, TIMM9, SLC35F2, PPARG, EZH2, LDLR, KRT14, AHNAK2, JMJD6, SPRY2, DUSP6,
SLC16A3, CDC20, SLC7A1, BAG3, ABCF3, MUC5B, DKK1, KLK11, PUF60, CHORDC1, MRPS2, USP3, SFN, NUP58, TBL1X, ACBD3, CDCA4, PI3, CDC25B, HOXA10, UBE2C, RNMT, RNPS1, U2AF1, DNAJC7,
FBXO11, CDC42EP3, RGS2, MAP4K4, FHL2, IVNS1ABP, ZMYM2, TCN1, LMNB1, CHERP
